Set: GSE146687 2 V 0 ERIBULIN HUMAN
Species: Homo sapiens
Database: Enrichr library RummaGEO DrugPerturbations 2025
Study: GSE146687
Set type: genes differentially expressed after treatment with a drug or compound
Resource: https://rummageo.com/

Up-regulated or higher (99):
- CENATAC (centrosomal AT-AC splicing factor)
- SLC35G2 (solute carrier family 35 member G2)
- ADNP2 (ADNP homeobox 2)
- PIP4P1 (phosphatidylinositol-4,5-bisphosphate 4-phosphatase 1)
- FAM194C (family with sequence similarity 194 member C)
- MAPRE3 (microtubule associated protein RP/EB family member 3)
- SESN2 (sestrin 2)
- JAG1 (jagged canonical Notch ligand 1)
- OR1L8 (olfactory receptor family 1 subfamily L member 8)
- CES2 (carboxylesterase 2)
- PSTPIP2 (proline-serine-threonine phosphatase interacting protein 2)
- ARL14 (ARF like GTPase 14)
- SMAD3 (SMAD family member 3)
- TAF1A (TATA-box binding protein associated factor, RNA polymerase I subunit A)
- ZNF655 (zinc finger protein 655)
- PHLDA3 (pleckstrin homology like domain family A member 3)
- ARVCF (ARVCF delta catenin family member)
- PLXNB2 (plexin B2)
- OTP (orthopedia homeobox)
- FLNC (filamin C)
- CPB2 (carboxypeptidase B2)
- S100A2 (S100 calcium binding protein A2)
- CLTB (clathrin light chain B)
- RPS6KA1 (ribosomal protein S6 kinase A1)
- BAX (BCL2 associated X, apoptosis regulator)
- MSANTD3 (Myb/SANT DNA binding domain containing 3)
- GDNF (glial cell derived neurotrophic factor)
- TNFRSF10B (TNF receptor superfamily member 10b)
- KLK15 (kallikrein related peptidase 15)
- PLK3 (polo like kinase 3)
- CD70 (CD70 molecule)
- DNAH17 (dynein axonemal heavy chain 17)
- SUSD6 (sushi domain containing 6)
- GADD45G (growth arrest and DNA damage inducible gamma)
- ACTA2 (actin alpha 2, smooth muscle)
- HSPB8 (heat shock protein family B (small) member 8)
- ISCU (iron-sulfur cluster assembly enzyme)
- NLRX1 (NLR family member X1)
- PDE4D (phosphodiesterase 4D)
- HHAT (hedgehog acyltransferase)
- AEN (apoptosis enhancing nuclease)
- CDIP1 (cell death inducing p53 target 1)
- EPHA2 (EPH receptor A2)
- SESN1 (sestrin 1)
- NINJ1 (ninjurin 1)
- CLEC16A (C-type lectin domain containing 16A)
- PLA2G4D (phospholipase A2 group IVD)
- ISG20 (interferon stimulated exonuclease gene 20)
- IER5 (immediate early response 5)
- CEMIP2 (cell migration inducing hyaluronidase 2)
- FAT1 (FAT atypical cadherin 1)
- BBC3 (BCL2 binding component 3)
- EPS8L2 (EPS8 signaling adaptor L2)
- DHX34 (DExH-box helicase 34)
- TFE3 (transcription factor binding to IGHM enhancer 3)
- TP53INP1 (tumor protein p53 inducible nuclear protein 1)
- SYT1 (synaptotagmin 1)
- ASCC3 (activating signal cointegrator 1 complex subunit 3)
- BTC (betacellulin)
- EDA2R (ectodysplasin A2 receptor)
- DCP1B (decapping mRNA 1B)
- BIRC3 (baculoviral IAP repeat containing 3)
- SLC52A1 (solute carrier family 52 member 1)
- CELSR3 (cadherin EGF LAG seven-pass G-type receptor 3)
- GAL3ST4 (galactose-3-O-sulfotransferase 4)
- GDF15 (growth differentiation factor 15)
- MCAM (melanoma cell adhesion molecule)
- TNFSF9 (TNF superfamily member 9)
- PDGFC (platelet derived growth factor C)
- NCOR2 (nuclear receptor corepressor 2)
- LCE5A (late cornified envelope 5A)
- ADCY8 (adenylate cyclase 8)
- DGKH (diacylglycerol kinase eta)
- GTPBP2 (GTP binding protein 2)
- FASN (fatty acid synthase)
- IGFL1 (IGF like family member 1)
- NFYC (nuclear transcription factor Y subunit gamma)
- FAM178B (family with sequence similarity 178 member B)
- PPP1R15A (protein phosphatase 1 regulatory subunit 15A)
- CLIP1 (CAP-Gly domain containing linker protein 1)
- FOSL2 (FOS like 2, AP-1 transcription factor subunit)
- MICALL1 (MICAL like 1)
- RCAN1 (regulator of calcineurin 1)
- SBNO2 (strawberry notch homolog 2)
- VWCE (von Willebrand factor C and EGF domains)
- DGKA (diacylglycerol kinase alpha)
- GCSAM (germinal center associated signaling and motility)
- CASZ1 (castor zinc finger 1)
- JUND (JunD proto-oncogene, AP-1 transcription factor subunit)
- PARD6G (par-6 family cell polarity regulator gamma)
- SPATA18 (spermatogenesis associated 18)
- MAP2K3 (mitogen-activated protein kinase kinase 3)
- ADGRG7 (adhesion G protein-coupled receptor G7)
- KMO (kynurenine 3-monooxygenase)
- LEF1 (lymphoid enhancer binding factor 1)
- ARHGAP42 (Rho GTPase activating protein 42)
- CYFIP2 (cytoplasmic FMR1 interacting protein 2)
- KCNU1 (potassium calcium-activated channel subfamily U member 1)
- TM7SF3 (transmembrane 7 superfamily member 3)

Down-regulated or lower (1066):
RPS4X, PLBD2, VMA22, ANAPC5, COL1A2, ARB2A, ADAM10, CTNNA1, PPIL3, HSPG2, BCAM, PLCD4, SEH1L, DNAJC10, CBX4, GOLM2, RAD17, CDPF1, AGO1, INTS6L, CRYBG1, LPAR4, TARDBP, CSDE1, MRTFB,
BMPR2, RPL7A, MRFAP1L1, ZIC2, RPP40, RPLP0, ATP5PD, ZBTB22, TMEM117, TOM1L1, CPSF6, CYBRD1, DOK4, SAP18, NCOA4, PAIP1, RPL11, MCM6, ZNF605, PDPR, EMC4, H2BC5, RBMX, VPS9D1, SMARCC2,
FOXO3B, LRCOL1, RPL23, SUCLA2, NOL4L, KCTD7, GDI2, PIAS3, ADPGK, LRRC17, RPS16, RPS21, DNPEP, SHPRH, ATP11C, MRPL57, SMARCD2, CALU, ESD, LZTS2, EFNB3, OR11H2, ZNF300, PFKM, ARL2BP,
ZSCAN2, PHF12, CGREF1, INSIG1, SNRPB2, PTPRA, TCTN3, RWDD1, MRPL30, RPL4, MOB3C, YWHAQ, RTN4RL1, FKBP9, RPLP2, IPO5, SLC44A2, EEF1G, PON2, TTC3, EIF3M, TTC8, CTDSP1, COX15, NMRAL1,
SIDT2, RPL37, ZNF277, ERBIN, RASD2, HNRNPA1, TMEM100, ZBTB14, FKBP11, SHF, CHST10, SMARCD3, USP1, RPS13, NUDT2, LAMTOR5, C2orf81, UBE3A, RPS8, INSYN2B, RNF20, TUBB, ATP11A, EIF4ENIF1, RASGEF1B,
FARSB, TAF7, RPL30, NDUFA12, EIF2A, RAB11A, CUL4B, MMP11, RBM34, ERGIC3, RNF113A, HBS1L, SCARB2, INVS, NUMA1, PPP1CC, GSTM2, SELENBP1, SIN3A, SSRP1, NRM, TOPBP1, LPGAT1, GALNT9, SRSF5,
RABEPK, RCN1, PRPF6, POLR1A, CISD1, EIF3D, RPH3AL, H2BC13, PEX2, CD302, ALDH9A1, SUN1, LMBR1, PHC1, NDUFAB1, CDON, TTLL1, AZIN2, ACOD1, STX2, RBM4B, APH1B, PHTF1, ZNF587, PCOLCE,
UBE4A, FNDC3A, RPS11, TATDN3, FMNL3, RPS6, TARS3, ABHD14B, SH3D19, LAMB1, RIPK4, RPL31, ITM2C, CTSF, RPL5, FRZB, POLR1E, NPY1R, RPL19, KLF12, DNAJC19, CEP57, DKK2, CFAP97, ORC3,
RBBP9, ATP8B1, BOD1L2, POLR1F, ATP5F1C, SCD, IFT52, VSIG10L, TSPAN8, CNTLN, WDR91, MYC, DCHS1, LIPI, TMEM18, CTNNB1, CADPS, KCNH8, RGPD2, KIAA1191, ING4, FYCO1, RPSA, TRIM13, TCEANC2,
SNRPD3, SMIM7, MAOA, MTERF2, TGOLN2, CDCA7, CST3, OSTC, MORN4, PNMA1, AGGF1, PDIK1L, NEDD8, NFRKB, PDK4, GMIP, SPATA20, CD81, ARHGEF11, SEPTIN7, NPM1, NEO1, BCL2L2, HAUS4, CSPG5,
ZNF146, EPS15, DIPK1B, TGFB3, TUBA1A, IL17RE, CPNE3, CAND2, STN1, SEPTIN10, PCYOX1, ANAPC4, DHX15, RTN3, CCDC6, TOMM70, HIPK2, USP30, LRP8, PABPC5, MAK16, ACACA, BMP6, UBE2J1, ZNF567,
NUB1, PLD2, SHKBP1, FRMD4B, COX7A2L, METTL3, MSN, UPF2, NOP58, PRPF8, MTHFD1, ARPC5, BRD3OS, FASTKD3, NRDC, PMEL, LOC102724023, SPAG16, RPL36A, DNAJC9, SYNJ2BP, ZNF251, RPL7, TMED10, RSAD1,
ELOVL5, PRKCSH, LGALS3BP, PEMT, UBB, PRDX4, SLC25A42, PTK7, APEX1, SCN7A, HNRNPA1L3, API5, CS, RACK1, CFAP68, CDK2, C1orf216, ACP6, C1orf54, PEX5, PCDH10, KDELR2, TMEM50B, FAM20B, NUMB,
HOMER2, RPL12, UBE2E3, GANC, TMEM38A, ZNF639, COMMD7, HMCN1, NTAQ1, DDX18, SLC25A23, WNT8A, PAICS, RNASEH2B, NDUFA10, AMFR, ATRN, MAML3, PAPPA, ZNF600, SLC50A1, SGPL1, ARHGEF19, RPS4Y1, EPHA4,
CPSF3, RPUSD4, TRAP1, PUS7L, MSMO1, C5, HADH, MAGED2, IMPDH2, DNASE2, FAM8A1, ZNF324B, BMPR1A, ARMCX2, SLC25A6, NEFL, COMMD6, RPL13A, SAP30L, TOP2B, APIP, ATP5F1B, CLMN, ALDH6A1, TMEM218,
DPF2, ZNF33B, SPATS2, RPS18, PYGO2, METTL9, BMERB1, EXOSC7, TCF25, H2AC6, SYMPK, ZDHHC20, CCDC191, MRPS35, NAP1L1, OLFM3, ZNF512, GSTM4, SYCP2, SEMA4C, MSH2, SAXO6, HPDL, CORO2B, AKR1C1,
IQSEC2, ERCC3, FBXL4, NOA1, TRO, PSMC6, HMGB1, SEL1L, FBL, GALNT1, ECH1, TNFAIP6, RCAN2, PTGDR2, SFXN4, IFT25, PRKD3, KDM1A, ZCRB1, DNAAF3, MED23, PCYOX1L, COG6, SSR1, GSTM1,
FKBP7, TTYH2, RPLP1, GNL3, PGRMC1, TCAF1, PRXL2A, EPHX2, RPL32, METTL25, SMARCA1, ASAH1, CC2D2A, KREMEN1, CACHD1, HADHB, PRKCB, ATP5F1A, NUDCD1, MED14, INTS10, EIF2AK1, SNX24, RPL15, POLD1,
CARHSP1, AQR, SNX4, CNBP, TFCP2, HDDC2, BCL9, USP20, GPAM, KCTD18, PIGV, SLC39A9, TXNRD3, ADCYAP1R1, HLTF, ATP5PO, PRUNE1, CNOT10, OPRL1, SELENOT, INTS9, PSMA1, FAM168A, ADD3, TOP1MT,
PSMB1, CMPK1, MACIR, CHRFAM7A, SLC40A1, MMD, SEC22B, SMAP1, NUCB1, KIAA1143, CSTF1, OXA1L, UBL7, BMF, PROS1, PCNX4, TRAM1L1, GLO1, AAAS, CCDC40, ZNF287, LMO3, NCSTN, ZNF22, LGR5,
ZNF416, USF1, PLOD2, MATN2, PRSS35, ZNF845, ABHD14A, GMPR2, GALT, GADL1, SH3BGRL, UFC1, SNX6, RPL36AL, NSDHL, ABAT, HOXB13, BRWD1, THNSL1, RPS25, VPS39, ZNF395, LRBA, ZNF367, H3-3B,
ALDH2, GATD3, SLFN11, IFT70A, RPS23, RPS12, EXOC4, LTA4H, PCMTD2, STAT5B, OARD1, HMGN4, PGRMC2, COG8, USP46, PPP2R5C, IFT122, HLCS, AGK, BCOR, TMOD1, CAPRIN1, ABRAXAS1, SNRPE, MTURN,
RBMX2, GRID1, SERPINB9, KAT14, RPL3, PTCH1, RPL37A, FZD7, NREP, AHCY, TKT, CDC37L1, SYNGAP1, MPP3, ARHGEF37, NOB1, LRRC42, ZNF449, TADA1, TTC38, SCGB1D1, KIF13A, ZNF558, PAPSS1, TLE6,
VPS54, DAB2IP, LONRF1, RPL10A, FBXO21, CRTAP, TSPYL5, PIGY, THRA, BCLAF1, TOMM20, FOXJ3, IFT70B, ARSD, HIBADH, RNF2, ZNF3, EIF4A1, IDH1, SKIC3, GLG1, SERPINB6, TCTN2, FAM219B, MTA3,
ADIPOR2, SRSF1, GLT8D2, PTPRN2, IFNGR1, RTL8A, SETDB1, SMIM26, PPA2, NUDT16, ORMDL1, WDR19, DMXL2, DDAH1, KLHDC2, CALCOCO2, ERAP1, YPEL2, SNRPA, PRDX2, TTC14, PPM1F, ZCCHC24, SCRN2, CETN2,
RPS2, TPTE2, SEC16B, KIT, SCCPDH, POU3F1, MSL3B, PABPC1, RPL23A, CHST15, MRPS22, GYG2, NASP, RHOT1, ARL3, MTFR1L, LYPD3, SYNPR, COPB1, TCEAL8, AHCYL1, PHKA2, CD109, NDRG2, L3MBTL3,
SALL2, RPL22, RPS14, ZMYND11, HSD11B2, ASTE1, TMEM237, STARD7, NUCKS1, GHDC, URI1, CD46, TXNDC9, CD248, EIF3K, PSMA2, B4GAT1, TBC1D2B, RASA2, SGSM2, ZNF83, PORCN, PCDHB5, GRN, FN1,
ANXA6, ANGEL1, WDTC1, SUGT1, HOXA10, MBD4, FAM47E-STBD1, EML3, MAN2B2, TMEM254, MAPK14, MLLT3, AAMP, ARPIN-AP3S2, NFIA, RPS27A, SUMO1, LANCL1, ZNF25, DAPK1, TPT1, SYNGR1, HNRNPR, HOXB3, NUDT21,
AMOT, UQCRC2, DNAAF9, ASIC1, SLC35E2B, PIGM, GRIK5, PHGDH, ACTR8, UQCRH, PEBP1, G3BP1, RBM45, SIX4, MCMBP, RPS15A, POLR2B, ZNF350, ZNF84, SH3GLB1, MFSD6, FREM1, COA5, ZBTB12, PCBD1,
SRR, EHBP1, DNAJC4, SSR3, ACSS1, HS2ST1, GSTK1, RPS10, RFC4, EEF2, POFUT1, GSTA4, ADGRL1, PPIA, PPIP5K2, EIF3L, CCNDBP1, HDAC1, MTERF4, SUMO2, DDX17, ZNF614, RPS27, PHF6, FBXO25,
CBX8, PDHB, COX7C, DDX56, SFXN1, ADAM22, RPS3, ESRRB, RARS2, PRDX3, MBLAC2, FBN3, EXTL2, CTSK, RAB5B, WIPI2, NR2C1, FAM117B, GLCE, TAS1R1, PRAC2, LDHB, RPS24, HADHA, SF3A3,
HNRNPK, SLC44A1, TFAP4, NFIX, CLNS1A, THAP12, CBX3, OBSL1, NKAPD1, SLC66A3, CLIC4, CLIP3, CCNY, PBXIP1, TIMCC, MST1R, MSH6, RPL35A, HOXD13, IFTAP, FGF11, TEKT2, CSTF2T, RBM3, MORF4L1,
DHX40, UNG, MORN2, LRPPRC, PHGR1, GK, IGF2BP3, TARBP1, KANK2, PRMT5, EEF1A1, ENDOV, FECH, SEPHS2, TMX3, CADPS2, SOCS2, UBE4B, HMGCS1, EEF1E1, RPS7, MRPS27, PTMA, YEATS4, CALCOCO1,
SET, ZFP30, FGD6, ADGRG2, DDHD2, AQP6, ACAA2, RPL6, CREB3L4, RPL21, ZMYM2, HTATSF1, CIRBP, ERC2, STX10, TUBA1B, LIX1L, SEPTIN2, AMIGO1, IAH1, METAP1, RPS3A, SMARCE1, ZMYM3, MDH2,
SRP72, ATP5MC2, BLOC1S5, WBP1, FXR1, ELP2, OXSM, SMIM30, MIEF2, SAYSD1, MAN2A1, PTPRJ, MXD4, RBBP4, IL17RC, DFFB, TXNRD1, PDIA3, RTRAF, KLHL9, GOLGA2, RSL24D1, TOMM7, EIF3H, ECI2,
MED12, SRP14, PIK3R1, NIT2, EEF1B2, RPS5, EIF4A3, HDHD2, IVNS1ABP, TMEM230, DLX1, MTMR4, UXT, GM2A, GAS1, ADAR, RPL14, EMILIN1, CLASP2, HMGN1, ATG4C, QPRT, METAP2, LXN, PSIP1,
PYURF, FCRL6, MT1F, H2AZ2, PIGH, ERGIC1, TUFM, SH3YL1, ZNF169, PBX2, ATXN7L3B, JKAMP, ARHGAP32, C17orf58, PLAUR, MRPL45, UBA2, MYL6B, EVC2, THYN1, PNMA8A, PRKACB, NAE1, RPL26, KHDRBS1,
TMEM94, LRRC37A3, SDHAF1, SLC2A4, ALKBH7, SPIN3, LZTFL1, SERTM1, HACD3, HMGN3, PRPF19, ZNF510, JAK1, FAM53B, ETFA, CPVL, SYNJ2BP-COX16, GSDMD, SNRNP200, MCFD2, PPM1M, RPL41, CDH15, CASP4, MAGED1,
HNRNPDL, NIPSNAP2, HIPK4, HIGD2A, RPL34, WDR70, ZNF595, ATPAF1, CD99, QPCTL, BRD7, ZNF740, CMTM6, DDR2, QARS1, CLUL1, SEC11A, CWC15, EIF4A2, IGFBP5, DPY19L3, BBX, LCMT2, KLHL7, PPA1,
LDHD, COCH, FCGRT, TXNDC5, PPCS, RBFOX2, EIF4B, HAUS6, RPL27A, CNIH1, EPRS1, CAMKK1, LARS1, SEC23A, FAM117A, SLC25A3, KDM2B, MAPK3, RPL29, ZNF816, REEP5, GPER1, AFMID, RPP25L, LMO2,
MRPL1, RPL39, TSPAN3, SPNS1, PRRC1, C14orf132, CYP2J2, ZNF322, DENND10, LNPK, SAMD9, PDCD2, METAP1D, KDM5A, SLC25A12, RPL18A, BEND5, DNMT3A, IFNE, MSL1, RYK, ZNHIT3, RPS20, NYNRIN, ERG28,
MAGED4, ZFC3H1, CLPX, SKIC8, DENND11, ZMIZ1, RBIS, PFDN5, FKBP3, RAB3B, ZFP1, TUG1, ZNF664, ATP2B4, PAIP2B, GCSH, COPG2, SERPING1, RPS29, CUL7, IBTK, RPL17-C18orf32, PGM3, BRAT1, TMEM98,
NACA, EIF3E, CAND1, AKTIP, ZNF616, SARDH, KDM3B, BCCIP, IFT140, CD4, BTN3A3, OGT, H6PD, PLCG1, SLBP, SLC35B3
